LJP008 HT29 24H-CX-5461-10
Homo sapiens, Enrichr library LINCS L1000 Chem Pert

Set type: genes differentially expressed after treatment with a drug or compound
Resource: https://clue.io/

Up-regulated or higher (65):
- TUFT1 (tuftelin 1)
- WDTC1 (WD and tetratricopeptide repeats 1)
- ADAMDEC1 (ADAM like decysin 1)
- CLDN10 (claudin 10)
- HOPX (HOP homeobox)
- TRIM2 (tripartite motif containing 2)
- GLRX (glutaredoxin)
- ENO2 (enolase 2)
- SLC3A1 (solute carrier family 3 member 1)
- HOXC10 (homeobox C10)
- HSPB1 (heat shock protein family B (small) member 1)
- PHYH (phytanoyl-CoA 2-hydroxylase)
- CXADR (CXADR cell adhesion molecule)
- FGFR3 (fibroblast growth factor receptor 3)
- ARHGAP29 (Rho GTPase activating protein 29)
- PDGFA (platelet derived growth factor subunit A)
- RNF167 (ring finger protein 167)
- ISG15 (ISG15 ubiquitin like modifier)
- RPS27L (ribosomal protein S27 like)
- SPAG4 (sperm associated antigen 4)
- DDB2 (damage specific DNA binding protein 2)
- MT1F (metallothionein 1F)
- NEAT1 (nuclear paraspeckle assembly transcript 1)
- ALDH1A1 (aldehyde dehydrogenase 1 family member A1)
- CAMK2N1 (calcium/calmodulin dependent protein kinase II inhibitor 1)
- MT2A (metallothionein 2A)
- CTSA (cathepsin A)
- GDF15 (growth differentiation factor 15)
- ZBTB18 (zinc finger and BTB domain containing 18)
- PALLD (palladin, cytoskeletal associated protein)
- RETREG1 (reticulophagy regulator 1)
- IRF9 (interferon regulatory factor 9)
- TNFRSF10B (TNF receptor superfamily member 10b)
- IFI27 (interferon alpha inducible protein 27)
- NRN1 (neuritin 1)
- DUSP1 (dual specificity phosphatase 1)
- OPTN (optineurin)
- SOX9 (SRY-box transcription factor 9)
- SDC4 (syndecan 4)
- SYT17 (synaptotagmin 17)
- DUSP6 (dual specificity phosphatase 6)
- MT1G (metallothionein 1G)
- MT1X (metallothionein 1X)
- DEFB1 (defensin beta 1)
- F3 (coagulation factor III, tissue factor)
- MT1H (metallothionein 1H)
- TXNIP (thioredoxin interacting protein)
- ANXA4 (annexin A4)
- RASGRP1 (RAS guanyl releasing protein 1)
- CDKN1A (cyclin dependent kinase inhibitor 1A)
- SFXN3 (sideroflexin 3)
- PRSS23 (serine protease 23)
- IDS (iduronate 2-sulfatase)
- ARID5B (AT-rich interaction domain 5B)
- FGFR2 (fibroblast growth factor receptor 2)
- ATP6V1D (ATPase H+ transporting V1 subunit D)
- PLIN2 (perilipin 2)
- SULT1C2 (sulfotransferase family 1C member 2)
- BEX1 (brain expressed X-linked 1)
- IFI6 (interferon alpha inducible protein 6)
- MT1E (metallothionein 1E)
- ANKRD10 (ankyrin repeat domain 10)
- SEL1L3 (SEL1L family member 3)
- STAT1 (signal transducer and activator of transcription 1)
- ZMAT3 (zinc finger matrin-type 3)

Down-regulated or lower (47):
- ADH1B (alcohol dehydrogenase 1B (class I), beta polypeptide)
- PIP (prolactin induced protein)
- DNAJB6 (DnaJ heat shock protein family (Hsp40) member B6)
- MB (myoglobin)
- CD200 (CD200 molecule)
- NME1 (NME/NM23 nucleoside diphosphate kinase 1)
- DES (desmin)
- GPM6B (glycoprotein M6B)
- SORBS1 (sorbin and SH3 domain containing 1)
- LTF (lactotransferrin)
- MSMO1 (methylsterol monooxygenase 1)
- PYCR1 (pyrroline-5-carboxylate reductase 1)
- SQLE (squalene epoxidase)
- S100P (S100 calcium binding protein P)
- FABP5 (fatty acid binding protein 5)
- DUSP2 (dual specificity phosphatase 2)
- ACTC1 (actin alpha cardiac muscle 1)
- TMEM109 (transmembrane protein 109)
- ABCA8 (ATP binding cassette subfamily A member 8)
- FPGS (folylpolyglutamate synthase)
- ACTG2 (actin gamma 2, smooth muscle)
- CFD (complement factor D)
- LPL (lipoprotein lipase)
- PAICS (phosphoribosylaminoimidazole carboxylase and phosphoribosylaminoimidazolesuccinocarboxamide synthase)
- AUTS2 (activator of transcription and developmental regulator AUTS2)
- DHCR7 (7-dehydrocholesterol reductase)
- MYC (MYC proto-oncogene, bHLH transcription factor)
- SERPINF1 (serpin family F member 1)
- GNMT (glycine N-methyltransferase)
- MYH11 (myosin heavy chain 11)
- P3H2 (prolyl 3-hydroxylase 2)
- SCD (stearoyl-CoA desaturase)
- LSM5 (LSM5 homolog, U6 small nuclear RNA and mRNA degradation associated)
- MRS2 (magnesium transporter MRS2)
- SELE (selectin E)
- NEDD9 (neural precursor cell expressed, developmentally down-regulated 9)
- APOD (apolipoprotein D)
- HMGCS1 (3-hydroxy-3-methylglutaryl-CoA synthase 1)
- FABP4 (fatty acid binding protein 4)
- IFRD2 (interferon related developmental regulator 2)
- NR4A2 (nuclear receptor subfamily 4 group A member 2)
- SLPI (secretory leukocyte peptidase inhibitor)
- SCGB1D2 (secretoglobin family 1D member 2)
- INSIG1 (insulin induced gene 1)
- AZGP1 (alpha-2-glycoprotein 1, zinc-binding)
- CCNA2 (cyclin A2)
- ADIPOQ (adiponectin, C1Q and collagen domain containing)
